Organism: Homo sapiens
Source: Harmonizome dataset CM4AI KOLF21J CRISPRi Gene Perturbation Atlas
Set type: gene perturbation
Association: gene-gene perturbation associations by differential expression of gene A following perturbation of gene B
Measurement: gene expression by RNA-seq

Increased expression (242):
CHRND ADAM33 SULT1A4 LILRB3 LRG1 SSTR3 ASPA GYPB PBOV1 GPR21 OR51D1 NPSR1 TMEM100 GSTM5 OR51A7 AKR1C4 UGT1A4 ZNF662 PON1 PDYN FOXA1 RIMBP2 OR10A6 SLC25A45 CA9
ADAMTSL2 SLC25A20 IRX5 GALNT9 DNAH8 NKPD1 KCNK15 MMP13 KCTD4 PADI4 TGM1 ST18 CD34 CD22 ASB10 BHLHE40 DRP2 GNAT3 TDRD1 TMEM217 RGPD3 DLL4 HBZ TSHZ1 FGF4
PSMA8 USP26 SCPPPQ1 UNC93A TCERG1L KRT80 FMO2 FAM220A CEACAM3 CYLC2 MYEOV MYPN TSPAN1 FYB1 ALPG DERPC SPMIP3 CIMAP1D H2BK1 LOC124903233 H4C15 MEIOSIN PPDPFL CFAP141 CCDC198
FAM240B OR51M1 LTF ASIC4 ARL5C GDA PCDHA7 PCDHA2 ACTL10 TBX21 P2RY8 PIGZ TMPRSS11F MYBPHL NXPE4 DSG1 OR8D4 PLEK2 CAPN8 NR0B1 PIWIL1 C6orf118 C1QTNF1 MYH13 AWAT2
CBLN3 CBLN2 SLC6A2 MFGE8 HPX SLC52A1 NPFFR1 SERINC4 NPBWR1 APOC2 APOC4 MAB21L3 C2CD4D KCNN4 HOPX CXCR6 GSDMA KCNK9 NOG TTLL10 RGS13 EFCAB9 TNN DQX1 RSPH10B2
KCNS1 AQP8 TSLP PLA1A SLC31A2 TTC16 DAW1 BCL2L15 CD27 QRFP CCNI2 TSPAN19 PCDHAC2 GAS2L2 LAMB4 MEPE CNR1 OR4D2 SLC6A20 SST IGF2 TYW1 C8G LY96 ITGB3
MORN5 AGAP2 B4GALNT1 CDH17 GPR62 FCER1G POU3F2 FCN1 MAGEB17 GPBAR1 HSPB2 PRSS57 NPAS4 DEFB134 C9orf50 GH2 VTCN1 TBC1D26 FUT5 AMER3 ROM1 GNG8 CYP2J2 CASS4 THEM6
CABP5 DUOXA1 TRPM1 ITPKA FBXO39 HGFAC APOL1 GABRD KRT17 PCDHGA11 NANOGP8 YY2 ANAPC4 CDKL3 SARS1 CCDC66 PRKG1 UBR4 AMOTL1 CCM2 E2F5 PGAP4 C1orf116 GRM2 MAP1B
FOXB1 GLP1R LCK PPP1R13B CHAF1A STT3A NDUFB9 CBFA2T3 ACOT2 SEC11C EPAS1 NUDT18 DENND4A RANBP6 ARMC8 GDAP1 AP3D1 GALM DHRS2 LRRC3 MUTYH PEX5L ALPK3 APELA DHRS7
MCPH1 CKS2 TMEM8B CLDN12 APOBEC3C BTG1 NIF3L1 HRH3 FANCF MAT1A NUDT11 DISC1 TMEM151A STAP2 SLC12A5 GNG3 RBM7

Decreased expression (80):
SYTL5, BCAS1, OR10A2, TRMT10B, ST8SIA2, BBS12, C1orf167, CKM, PCDHB14, LOC390937, SNRPA, B3GNT9, CCL5, SYBU, THAP7, ZFP57, EMILIN2, BATF3, NAT2, EFCAB13, TEX53, EPHA3, FYB2, DCDC2B, CATSPERZ,
ZNF547, SLC7A10, SAPCD1, CIITA, CABCOCO1, TAFA3, ASPM, RNF113A, IQCJ, ZNF385C, FCSK, HNRNPAB, CHP2, MRPS18B, C8orf58, PFDN1, ACAD11, DYNC1I1, TUBB3, ARHGEF37, LEAP2, KDM6A, C12orf75, FPR3, CFAP57,
ZNF721, DYNC1H1, CATSPERQ, RANBP2, MAGI3, SMARCA2, ATP8B2, MAST2, CDC5L, PLCXD2, CSRNP1, YY1, CCDC32, C1orf226, PRDM14, RSPO2, GPAT3, FGF9, SULT1A2, JPH1, TRIP11, RUVBL1, MRM3, TSN, CENPI,
CBL, STRIP2, PEMT, PPIG, LAMP2

Gene set: ACTMAP
actin maturation protease (NCBI Entrez Gene Database, 284325)
